Gene list: CPC004 MCF7 6H-piplartine-10.0
Species: Homo sapiens
Database: Enrichr library LINCS L1000 Chem Pert
Set type: genes differentially expressed after treatment with a drug or compound
Resource: https://clue.io/

Up-regulated or higher (91):
ABCA5 ABCA6 ACSBG1 ADH5 ALG12 AMDHD2 ANKRD10 AP2S1 ASRGL1 ASS1 ATP5PD ATP8B2 AURKA BCLAF1 BMAL1 BRAP BRWD1 C11orf71 C3AR1 CCDC59 CCL25 CCND2 CCR9 CD44 CD84
CDC42BPA CDC42EP1 CDC45 CIAO3 CMPK1 COG7 COL2A1 CPNE3 CYLD DCLK1 DICER1 DMAC2 DSG2 EIF2B3 ELAC2 FAM149B1 FOXC2 GPR22 HCRT HEMK1 HERC6 HNF4G HOMER2 HSP90B1 HSPH1
IGHM IL17RC KCNF1 KLHL21 KNL1 LHX3 MEAK7 MELK MTHFD2 NCKAP1 NFIB NFX1 NPEPL1 NUDT21 NUP62 OR10H2 P4HA2 PKLR PLSCR2 PLXDC1 PLXNA1 PRCP PTK2B PTMA SH3BP5
SIKE1 SLC22A1 SLC27A3 SLC29A1 SLC30A10 SLC35A1 SMYD3 SOX11 SSTR3 TADA3 UBQLN2 UTP14A UTP25 WASHC4 ZNF10 ZNF586

Down-regulated or lower (61):
- TAOK2 (TAO kinase 2)
- COL19A1 (collagen type XIX alpha 1 chain)
- DNAH17 (dynein axonemal heavy chain 17)
- PPP1R17 (protein phosphatase 1 regulatory subunit 17)
- CORT (cortistatin)
- C2 (complement C2)
- SGF29 (SAGA complex associated factor 29)
- CDC14B (cell division cycle 14B)
- ACSF2 (acyl-CoA synthetase family member 2)
- BBIP1 (BBSome interacting protein 1)
- NOP14-AS1 (NOP14 antisense RNA 1)
- PDE4DIP (phosphodiesterase 4D interacting protein)
- ATP9A (ATPase phospholipid transporting 9A)
- ANXA11 (annexin A11)
- RAC2 (Rac family small GTPase 2)
- GPAA1 (glycosylphosphatidylinositol anchor attachment 1)
- DNAJA2 (DnaJ heat shock protein family (Hsp40) member A2)
- DNAH6 (dynein axonemal heavy chain 6)
- COPB2 (coat protein complex I subunit beta 2)
- CD3G (CD3 gamma subunit of T-cell receptor complex)
- ADK (adenosine kinase)
- CORO2B (coronin 2B)
- BMP3 (bone morphogenetic protein 3)
- ATP2A3 (ATPase sarcoplasmic/endoplasmic reticulum Ca2+ transporting 3)
- CISD1 (CDGSH iron sulfur domain 1)
- GNPDA1 (glucosamine-6-phosphate deaminase 1)
- SPAG7 (sperm associated antigen 7)
- GNPAT (glyceronephosphate O-acyltransferase)
- AGK (acylglycerol kinase)
- TMEM230 (transmembrane protein 230)
- ARID5B (AT-rich interaction domain 5B)
- DCAF11 (DDB1 and CUL4 associated factor 11)
- BBS10 (Bardet-Biedl syndrome 10)
- ALOX5AP (arachidonate 5-lipoxygenase activating protein)
- DSP (desmoplakin)
- TMCO1 (transmembrane and coiled-coil domains 1)
- GPX1 (glutathione peroxidase 1)
- ALDOC (aldolase, fructose-bisphosphate C)
- DOCK6 (dedicator of cytokinesis 6)
- FILIP1L (filamin A interacting protein 1 like)
- CD4 (CD4 molecule)
- DYRK1B (dual specificity tyrosine phosphorylation regulated kinase 1B)
- CDT1 (chromatin licensing and DNA replication factor 1)
- ING1 (inhibitor of growth family member 1)
- GPC4 (glypican 4)
- FBXW10B (F-box and WD repeat domain containing 10B)
- CBS (cystathionine beta-synthase)
- CCDC33 (coiled-coil domain containing 33)
- PUM2 (pumilio RNA binding family member 2)
- ERG28 (ergosterol biosynthesis 28 homolog)
- CTTN (cortactin)
- INF2 (inverted formin 2)
- ELK4 (ETS transcription factor ELK4)
- DBP (D-box binding PAR bZIP transcription factor)
- NRF1 (nuclear respiratory factor 1)
- USP6NL (USP6 N-terminal like)
- CUL9 (cullin 9)
- TMEM97 (transmembrane protein 97)
- TXNL4B (thioredoxin like 4B)
- CNDP2 (carnosine dipeptidase 2)
- SMNDC1 (survival motor neuron domain containing 1)
